Organism: Homo sapiens
Source: Enrichr library LINCS L1000 Chem Pert
Set type: genes differentially expressed after treatment with a drug or compound
Resource: https://clue.io/

Up-regulated or higher (64):
- AASS (aminoadipate-semialdehyde synthase)
- ABCA5 (ATP binding cassette subfamily A member 5)
- ADCY2 (adenylate cyclase 2)
- ADH5 (alcohol dehydrogenase 5 (class III), chi polypeptide)
- AKAP8L (A-kinase anchoring protein 8 like)
- AKT1 (AKT serine/threonine kinase 1)
- ALDH18A1 (aldehyde dehydrogenase 18 family member A1)
- ALDH3A2 (aldehyde dehydrogenase 3 family member A2)
- ALMS1 (ALMS1 centrosome and basal body associated protein)
- APOE (apolipoprotein E)
- ASMT (acetylserotonin O-methyltransferase)
- ATP2B2 (ATPase plasma membrane Ca2+ transporting 2)
- AURKA (aurora kinase A)
- BSPRY (B-box and SPRY domain containing)
- C5 (complement C5)
- CCDC25 (coiled-coil domain containing 25)
- CCKAR (cholecystokinin A receptor)
- CCL25 (C-C motif chemokine ligand 25)
- CCND1 (cyclin D1)
- CDHR1 (cadherin related family member 1)
- CLN8 (CLN8 transmembrane ER and ERGIC protein)
- CPD (carboxypeptidase D)
- CPNE6 (copine 6)
- CPOX (coproporphyrinogen oxidase)
- CRBN (cereblon)
- DGCR11 (DiGeorge syndrome critical region gene 11)
- DICER1 (dicer 1, ribonuclease III)
- DPYSL3 (dihydropyrimidinase like 3)
- EAPP (E2F associated phosphoprotein)
- FBXL12 (F-box and leucine rich repeat protein 12)
- FBXO9 (F-box protein 9)
- GABRB3 (gamma-aminobutyric acid type A receptor subunit beta3)
- HNF4G (hepatocyte nuclear factor 4 gamma)
- HOMER2 (homer scaffold protein 2)
- HSP90B1 (heat shock protein 90 beta family member 1)
- HSPH1 (heat shock protein family H (Hsp110) member 1)
- JPT2 (Jupiter microtubule associated homolog 2)
- KCNK1 (potassium two pore domain channel subfamily K member 1)
- KLHL21 (kelch like family member 21)
- LDB3 (LIM domain binding 3)
- LHCGR (luteinizing hormone/choriogonadotropin receptor)
- MPP3 (MAGUK p55 scaffold protein 3)
- NEU2 (neuraminidase 2)
- NREP (neuronal regeneration related protein)
- PAX4 (paired box 4)
- PGRMC1 (progesterone receptor membrane component 1)
- PHGDH (phosphoglycerate dehydrogenase)
- PLCE1 (phospholipase C epsilon 1)
- POLG2 (DNA polymerase gamma 2, accessory subunit)
- PPFIBP2 (PPFIB scaffold protein 2)
- PPIA (peptidylprolyl isomerase A)
- PRPF4 (pre-mRNA splicing tri-snRNP complex factor PRPF4)
- PTK2B (protein tyrosine kinase 2 beta)
- SIRT3 (sirtuin 3)
- SLC19A4P (solute carrier family 19 member 4, pseudogene)
- SYK (spleen associated tyrosine kinase)
- TALDO1 (transaldolase 1)
- TANC2 (tetratricopeptide repeat, ankyrin repeat and coiled-coil containing 2)
- TOR1AIP1 (torsin 1A interacting protein 1)
- UBE2J1 (ubiquitin conjugating enzyme E2 J1)
- UBQLN2 (ubiquilin 2)
- UTP14A (UTP14A small subunit processome component)
- XBP1 (X-box binding protein 1)
- ZNF586 (zinc finger protein 586)

Down-regulated or lower (14):
- CSTF1 (cleavage stimulation factor subunit 1)
- DOK4 (docking protein 4)
- EIF2B3 (eukaryotic translation initiation factor 2B subunit gamma)
- RMC1 (regulator of MON1-CCZ1)
- CCL5 (C-C motif chemokine ligand 5)
- DPY19L2P2 (DPY19L2 pseudogene 2)
- EHMT1 (euchromatic histone lysine methyltransferase 1)
- ITFG1 (integrin alpha FG-GAP repeat containing 1)
- KNOP1 (lysine rich nucleolar protein 1)
- DNPH1 (2'-deoxynucleoside 5'-phosphate N-hydrolase 1)
- CLEC7A (C-type lectin domain containing 7A)
- CRB1 (crumbs cell polarity complex component 1)
- ICAM1 (intercellular adhesion molecule 1)
- GABBR1 (gamma-aminobutyric acid type B receptor subunit 1)

Gene set: CPC020 VCAP 24H-BRD-K16533489-10.0
